# Wnt-C59

Organism: Homo sapiens
Source: Enrichr library LINCS L1000 Chem Pert Consensus Sigs
Set type: genes differentially expressed after treatment with a drug or compound
Resource: https://maayanlab.cloud/sigcom-lincs/#/Download

Up-regulated or higher (241):
ABHD10, ACSL3, ACSS3, ACTN1, ADM, ADORA1, AFP, AGT, AHI1, AHSG, AK4, AKAP1, AKAP12, ALB, AMD1, ANG, ANXA5, AP1S2, APOA2, APOB, APOC1, APOC2, APOH, ARPC3, ARPC5,
ASAP1, ASRGL1, ATP6V1D, ATP8A1, BCAS3, BCL2, BCL2A1, BRD2, CA12, CAAP1, CAMK2N1, CCNB1IP1, CCNE2, CCNT1, CD177, CD58, CDC42, CELF1, CFI, CHI3L1, CHI3L2, CHPT1, CHST2, CITED1, CKS2,
CLDN4, CLDN8, CMTM6, COBL, COG7, COMMD8, CSAD, CSRP2, CYP27A1, DAAM1, DCT, DDOST, DEPP1, DHDDS, DHRS3, DIDO1, DUSP6, ECHDC2, EFNB2, EGR1, EMP1, ENC1, ENO2, EPCAM, EPS8,
ERGIC2, ETV1, EXOSC4, EYA2, F12, F2R, F5, FABP7, FGA, FKBP1B, FN1, FOXA2, GANAB, GDPD5, GEM, GFAP, GLUL, GNAS, GNG10, GOLGA8A, GPER1, GPM6B, GPN1, GTPBP8, GUCY1A1,
GYPC, HEY1, HILPDA, HIRA, HMGA2, HMGB2, HNMT, HOMER1, HP, IER2, IGFBP5, IL13RA2, IL17RB, IMPA1, INPP5F, IQGAP2, ITIH2, KCNJ2, KCTD12, KDM3A, KLF9, KRAS, LAMA4, LAMTOR3, LEF1,
LGALS3, LIMA1, LIMS1, LIPT1, LMNB1, LMO2, LMO4, LOX, LOXL2, LPXN, LTF, LYN, LYZ, MAD2L1, MAGEH1, MAPK1, MARCKSL1, MEX3D, MGP, MGST2, MPHOSPH8, MREG, MRPL40, MRPS35, MYB,
MYL6B, NDRG2, NES, NMB, NOL11, NRCAM, NUDT11, NUDT4, NUSAP1, OFD1, ORM1, PAK1IP1, PCLAF, PDE8B, PDIA3, PHF20L1, PHLDA2, PI3, PKIA, PKIG, PLBD1, PLIN2, PLOD2, PLPP3, PMP22,
POLG2, POSTN, PPM1H, PPP2R3C, PROM1, PSIP1, PTTG1, R3HDM4, RAB14, RAD23B, RBP1, RESF1, RGS10, RPIA, RPS6KA3, RSRP1, RUFY3, S100A10, SCD5, SDC2, SEC61G, SELL, SERPINA3, SERPIND1, SERPINE1,
SERPINF1, SHTN1, SINHCAF, SLC15A2, SLC16A1, SLC17A5, SLC25A37, SLC26A2, SLC4A4, SLC5A6, SMURF2, SMYD2, SOBP, SOX9, SPATS2L, SPINK2, SPOP, SPRY4, SRSF1, SYK, TARBP1, TDRD7, TENM4, TF, TMEM223,
TMEM258, TMOD1, TMSB15A, TREM1, TRIB2, TSPAN5, TTC17, TUBB2A, TWF1, UBL3, UQCR11, WEE1, ZBTB10, ZC2HC1A, ZNF652, ZNF91

Down-regulated or lower (248):
ANXA4, AKR1C1, ACOT7, EIF1AY, JCHAIN, CBS, PID1, BCAP31, AKR1C2, ALOX5, CRISP3, EPB41L3, CUTA, IL15, FXYD2, KRT7, PDZD8, ACSL1, SIK1, GJA1, EIF4EBP1, CRISPLD2, SLCO3A1, KLK5, IGLL1,
PIEZO1, ANXA9, AKR1B1, LYPD1, UPK1B, CUEDC2, COL14A1, AMOTL2, PTGER2, MFAP5, SLC7A5, ELANE, CXCL3, NSDHL, MMP2, ORC1, SLPI, TSC22D3, LAPTM4B, C1QB, L1CAM, ASNS, GALNT14, LARP1, CASP10,
NPR1, CREB3L2, VPREB3, SERPING1, SFRP1, TCN1, CCND3, TUBA4A, PTPN13, FAT4, C3, CTSW, ADGRE5, INA, MX1, CXCL11, SYBU, PXDN, SUSD5, ADGRG2, CD40, C2CD2, SCGB2A2, LGALS4, RAPGEF2,
TECR, E2F2, MFAP3L, TIMM22, CEACAM6, ADIRF, SLC39A8, SCGB2A1, COL4A5, P4HTM, LY6E, NOTCH1, MUC16, SCUBE2, TNFRSF1A, KLF5, DACH1, FXYD5, UBE3C, SNAP25, FDPS, EPYC, UPK1A, ARHGAP29, PCSK1,
DEFB1, MMP7, RFX5, PDK4, MTCL1, PRTN3, WASHC5, PGAM1, CLDN1, IRS1, ADH1B, STUB1, EEF1A2, GSTP1, CXCL14, CALCA, CLIC5, ID3, RUVBL1, AKR1C3, TNS1, PFKFB3, NR0B1, CAV1, PHGDH,
ARNT2, KRT17, S100P, RPS4Y1, CYTL1, CALCB, NNMT, CPB1, RNF167, SPINK1, LDOC1, SST, CLC, DNAJC12, AHNAK2, ADO, GRIA2, NVL, C7, TPM2, SHMT1, CELSR1, IDI1, DES, PDGFD,
FHOD3, PELI1, CHGB, IRS2, S100A2, TNIP1, STK32B, NR4A2, AMIGO2, AGTR1, ADRA2A, OAS3, SYT1, FKBP4, CDC42EP3, CFD, PDZK1IP1, CCDC92, ETS2, TNFRSF10B, DHCR24, TSPAN8, TRIM29, STAB1, CCND2,
CD9, RUNX3, GPNMB, TST, PSAT1, FCGR2B, BICC1, SCGB1D2, GAS6, FLRT2, CALB1, RET, GREM1, ECH1, TAC1, RPS6KA2, CLU, WT1, SIRPA, STK10, CYP4B1, INAVA, PPP1R1A, AUTS2, TFPI2,
APOD, IRAK1, ADAR, PRUNE2, CHAC1, CXCL1, HOXB6, JADE2, CYFIP2, DSC3, CXCL2, SLC39A6, NEFM, PTH2R, FBLN5, IFIT1, PNOC, CRYAB, NXN, PYCR1, NPY1R, MGLL, ADAMTS1, ASS1, ATF4,
FABP4, NEFH, RCAN2, ALDOB, AQP3, OLFM1, NCF4, QPCT, LIPA, RPL39L, MFAP4, MMP10, SDHA, KCNK3, SDC1, SV2B, NFASC, PPARG, SPP1, CEBPB, TGFBR3, RABAC1, PTGDS
